Organism: Homo sapiens
Source: CM4AI KOLF21J CRISPRi Gene Perturbation Atlas, Harmonizome

Up-regulated genes (230):
ABCA9, ACTL7A, ACTR10, ADAD2, ADAM18, ADAMTSL2, ADGRA3, ADGRE2, AKAIN1, AKAP6, AKAP7, AKNAD1, ALAS2, ANKIB1, ANKS4B, ANXA8, AOC3, APOC4, APOH, AQP4, AR, ARHGEF19, ARL13A, ASAP2, ATP2B3,
AXIN1, BARHL1, BIRC3, BTBD16, C11orf91, C13orf46, CAB39, CALHM1, CAND2, CARNS1, CCDC9B, CCNB1, CCNB3, CCNL2, CCSER2, CD3D, CD48, CD8A, CENPX, CFB, CGB2, CHRNA6, CIMIP7, CLCF1, CLEC12A,
CLIP4, COL11A2, CSDC2, CSTL1, CYP1A2, CYP21A2, CYP2S1, DCSTAMP, DERPC, DLK2, DLX4, DNAJB1, DNAJB13, DNAJC5B, DROSHA, DYRK2, EFCAB3, EHD3, EPO, EPX, ERCC4, ERFE, ERFL, ERVFRD-1, EXOC1L,
EXTL1, F2RL3, F7, FBXO17, FCGR2B, FIBIN, FMR1NB, FOXN4, FOXR1, FSTL3, FYB1, G6PC1, GAB4, GCSAM, GPR142, GPR4, GPR84, GSTT2, GUCY1A1, GYPB, HBG2, HPR, HRH4, HSPB9, ILDR2,
IQANK1, IRAG2, ITGAM, ITGB7, IZUMO3, KCNC2, KCNC3, KCNJ4, KIAA0232, KLHL31, KPNA2, LAMB3, LCN10, LDAH, LOC124900192, LONRF2, LTAP1, LUZP4, LY6S, LY96, LYPD5, LYZL6, MAP6D1, MAPK14, MAS1,
MCHR1, MESP1, MORC1, MS4A13, MS4A7, MSRB2, MUC1, MUC22, MYOC, MYOM3, NPBWR1, NPIPA8, NPPA, NTN3, OLAH, OLIG1, OR2AJ1, OR51A7, OR5P3, OR7D2, OR9A4, OSGEPL1, OTOR, OTUD6A, OXGR1,
PABPC1L2A, PADI6, PAPOLB, PCDHA2, PCDHGA12, PKNOX2, PLEKHG7, POU2F3, PPY, PRF1, PRR22, PSCA, PTEN, PTPRH, PTPRT, RAB40B, RBM24, RFPL3, RGCC, RGS4, RGS8, RHBDL1, RILPL1, RNASE13, RNF183,
RNF20, RSPO1, SELPLG, SIGLECL1, SIM2, SLC22A8, SLC36A3, SLC5A7, SLC7A13, SLC7A8, SLITRK6, SMPD1, SPATA16, SPATA31E1, SPATA9, SPEF1, SPHKAP, SRF, SRPRB, SST, SYCP2, TAS1R1, TBC1D5, TBXT, TENT5D,
TESPA1, TEX13D, TFF3, TGM1, THEMIS, TIMELESS, TLDC2, TLX2, TMC2, TMEM102, TMEM121, TMIGD1, TMPRSS13, TNFRSF10A, TRAF3IP2, TRAF3IP3, TRARG1, UPK3B, VTN, VWA3A, VWA3B, WNT16, XKRX, ZDHHC7, ZNF208,
ZNF283, ZNF560, ZNF726, ZNF804A, ZNF804B

Silenced gene: ZNF581
